Organism: Homo sapiens
Source: Harmonizome dataset Tahoe Therapeutics Tahoe 100M Perturbation Atlas
Set type: drug perturbation
Association: gene-drug perturbation associations by differential expression of gene following drug perturbation
Measurement: gene expression by RNA-seq

Increased expression (100):
HSP90AB1, AKAP12, HSPA5, HSP90B1, NPM1, PLOD2, DTNA, PTMA, TPT1, ZNF841, VIM, NAV2, GBE1, CANX, ERRFI1, CXCL8, PPP1R15A, RPL35A, ATP13A3, RPS6, ENO1, RPL23, HSP90AA1, BZW1, BNIP3,
PHACTR1, PLIN2, SET, NAP1L1, HNRNPA2B1, BHLHE40, RND3, HIVEP2, RPL12, RPS8, FGFR1, ASPH, UBE2E2, ABTB2, HMGB2, NUP58, RPS3, BTG1, OGA, ARRDC3, TNFAIP3, RPL26, FAM162A, HNRNPDL, EPB41L2,
ZFP36L1, RPL37A, RPS12, SPTBN1, MXI1, TFRC, ITPR1, PRELID2, PHF3, INSIG2, TPM3, SQSTM1, PAG1, DIPK2A, SLC2A3, LRRFIP1, RIOK3, STAT1, FAM107B, MYO10, SRSF4, LDHA, CADM1, CALM2, YWHAG,
RPS17, RPL35, RACK1, ZNF292, GPRC5A, IRS2, RPS27A, RNMT, HNRNPU, RPL11, CREBRF, YWHAZ, EEF1A1, WTAP, VEGFA, SSR3, RPL7, RPL21, ANKRD12, SPAG9, RPLP2, JUN, KIF5B, HNRNPA3, HSPD1

Decreased expression (100):
SERPINE1, HLA-B, GAPDH, NALF1, GLIS3, FN1, MT1X, TXNRD1, SLC12A8, EXT1, ARF4, PHLDB2, PLCB4, ABI3BP, RBMS3, HEG1, COL5A1, SEC61A1, FLNB, MT2A, SAMD12, OSMR, STARD13, POSTN, P4HB,
TMEM178B, ERBIN, SMURF2, DLG1, TGFB2, MAP1B, PABPC1, DEK, FTH1, CTSD, UGGT2, SULF1, PRRC2B, SEMA5A, FOXP1, F3, DDAH1, PACS1, DIAPH3, CCBE1, ARFGEF2, B4GALT5, ZNF804A, CALU, GRAMD2B,
STAU1, ASAP1, PARD3B, EGR1, ZBTB20, MICAL2, NUCKS1, VEGFC, FLNA, POLR2A, FSTL1, CD44, PTPRG, LOC112694756, SLIT2, TENM3, ITCH, KPNB1, EIF4G3, COPA, PRUNE2, COPB1, DPYD, LYPD6B, LIMCH1,
NPPB, SEC16A, RHOBTB3, CMSS1, SLC7A11, C6orf62, NRG1, GOLGB1, PTPN14, TPM1, SEMA3C, GSK3B, ZNFX1, PPME1, ABCA1, FOSL1, IARS1, NF1, BMPER, ZXDC, CDH2, RAI14, TEAD1, PTBP3, CLTC

Gene set: Bosentan (hydrate)_J82
Bosentan (hydrate) perturbation in J82 cell line (Tahoe Therapeutics)
